# CPC006 NCIH2073 6H-bml-259-80.0

Organism: Homo sapiens
Source: Enrichr library LINCS L1000 Chem Pert
Set type: genes differentially expressed after treatment with a drug or compound
Resource: https://clue.io/

Up-regulated or higher (59):
- ALG8 (ALG8 alpha-1,3-glucosyltransferase)
- ANKRD26 (ankyrin repeat domain 26)
- APOE (apolipoprotein E)
- APOOL (apolipoprotein O like)
- ASMTL (acetylserotonin O-methyltransferase like)
- ATOSB (atos homolog B)
- ATP2A3 (ATPase sarcoplasmic/endoplasmic reticulum Ca2+ transporting 3)
- ATP6V0E1 (ATPase H+ transporting V0 subunit e1)
- ATP6V1E1 (ATPase H+ transporting V1 subunit E1)
- BID (BH3 interacting domain death agonist)
- CAPN3 (calpain 3)
- CCL18 (C-C motif chemokine ligand 18)
- CDHR1 (cadherin related family member 1)
- CHCHD7 (coiled-coil-helix-coiled-coil-helix domain containing 7)
- DENND2D (DENN domain containing 2D)
- DKC1 (dyskerin pseudouridine synthase 1)
- DPF2 (double PHD fingers 2)
- DR1 (down-regulator of transcription 1)
- DTNB (dystrobrevin beta)
- ERLIN1 (ER lipid raft associated 1)
- ESR1 (estrogen receptor 1)
- FBLN2 (fibulin 2)
- FPGS (folylpolyglutamate synthase)
- GNRHR (gonadotropin releasing hormone receptor)
- HADHA (hydroxyacyl-CoA dehydrogenase trifunctional multienzyme complex subunit alpha)
- HFE (homeostatic iron regulator)
- HLA-DOA (major histocompatibility complex, class II, DO alpha)
- HNRNPA3 (heterogeneous nuclear ribonucleoprotein A3)
- HTR3A (5-hydroxytryptamine receptor 3A)
- IRS4 (insulin receptor substrate 4)
- ITCH (itchy E3 ubiquitin protein ligase)
- ITM2B (integral membrane protein 2B)
- KIF18B (kinesin family member 18B)
- KIR3DL1 (killer cell immunoglobulin like receptor, three Ig domains and long cytoplasmic tail 1)
- KIRREL1 (kirre like nephrin family adhesion molecule 1)
- KRT8P12 (keratin 8 pseudogene 12)
- LOX (lysyl oxidase)
- MAP4K5 (mitogen-activated protein kinase kinase kinase kinase 5)
- MTMR1 (myotubularin related protein 1)
- NR2E3 (nuclear receptor subfamily 2 group E member 3)
- OGT (O-linked N-acetylglucosamine (GlcNAc) transferase)
- OR10J1 (olfactory receptor family 10 subfamily J member 1)
- PCLAF (PCNA clamp associated factor)
- PNOC (prepronociceptin)
- PRNP (prion protein (Kanno blood group))
- PRY (PTPN13 like Y-linked)
- PTGDR (prostaglandin D2 receptor)
- PVALB (parvalbumin)
- PVR (PVR cell adhesion molecule)
- RRP1B (ribosomal RNA processing 1B)
- SASH3 (SAM and SH3 domain containing 3)
- SHTN1 (shootin 1)
- TCTN1 (tectonic family member 1)
- TMEM161A (transmembrane protein 161A)
- TOX4 (TOX high mobility group box family member 4)
- ZNF783 (zinc finger protein 783)
- ZNF79 (zinc finger protein 79)
- ZNHIT2 (zinc finger HIT-type containing 2)
- ZNHIT6 (zinc finger HIT-type containing 6)

Down-regulated or lower (62):
- ABCC6 (ATP binding cassette subfamily C member 6)
- ABCC8 (ATP binding cassette subfamily C member 8)
- ACTB (actin beta)
- ACTG1 (actin gamma 1)
- ACYP2 (acylphosphatase 2)
- ADM (adrenomedullin)
- ADRB2 (adrenoceptor beta 2)
- ALDH9A1 (aldehyde dehydrogenase 9 family member A1)
- ALDOA (aldolase, fructose-bisphosphate A)
- AOX1 (aldehyde oxidase 1)
- ARHGAP25 (Rho GTPase activating protein 25)
- ARHGAP33 (Rho GTPase activating protein 33)
- ASGR1 (asialoglycoprotein receptor 1)
- ASIC2 (acid sensing ion channel subunit 2)
- BAD (BCL2 associated agonist of cell death)
- BAHCC1 (BAH domain and coiled-coil containing 1)
- BECN1 (beclin 1)
- BEND5 (BEN domain containing 5)
- BTN3A1 (butyrophilin subfamily 3 member A1)
- CASP2 (caspase 2)
- CD7 (CD7 molecule)
- CDC25B (cell division cycle 25B)
- CFAP68 (cilia and flagella associated protein 68)
- CHIC2 (cysteine rich hydrophobic domain 2)
- CLEC1B (C-type lectin domain family 1 member B)
- CNOT3 (CCR4-NOT transcription complex subunit 3)
- CNOT8 (CCR4-NOT transcription complex subunit 8)
- COG7 (component of oligomeric golgi complex 7)
- COMT (catechol-O-methyltransferase)
- CSTF1 (cleavage stimulation factor subunit 1)
- CTNNA1 (catenin alpha 1)
- CUL4B (cullin 4B)
- EDA (ectodysplasin A)
- FDPS (farnesyl diphosphate synthase)
- GAR1 (GAR1 ribonucleoprotein)
- GFI1B (growth factor independent 1B transcriptional repressor)
- GLP2R (glucagon like peptide 2 receptor)
- GNAS (GNAS complex locus)
- GOLGB1 (golgin B1)
- HBB (hemoglobin subunit beta)
- HGF (hepatocyte growth factor)
- HNRNPH2 (heterogeneous nuclear ribonucleoprotein H2)
- IFI44L (interferon induced protein 44 like)
- KCNK15 (potassium two pore domain channel subfamily K member 15)
- KDSR (3-ketodihydrosphingosine reductase)
- KIF2C (kinesin family member 2C)
- LSR (lipolysis stimulated lipoprotein receptor)
- OXCT1 (3-oxoacid CoA-transferase 1)
- PLP1 (proteolipid protein 1)
- PLS3 (plastin 3)
- PLXNA1 (plexin A1)
- PPIL2 (peptidylprolyl isomerase like 2)
- PWP1 (PWP1 homolog, endonuclein)
- RFPL2 (ret finger protein like 2)
- RNASEH2A (ribonuclease H2 subunit A)
- RPL18 (ribosomal protein L18)
- SCARB1 (scavenger receptor class B member 1)
- TMEM267 (transmembrane protein 267)
- UTP25 (UTP25 small subunit processome component)
- ZDHHC6 (zDHHC palmitoyltransferase 6)
- ZNF839 (zinc finger protein 839)
- ZNF93 (zinc finger protein 93)
